HAX1
Homo sapiens, Harmonizome dataset LINCS L1000 CMAP CRISPR Knockout Consensus Signatures

HCLS1 associated protein X-1. The protein encoded by this gene is known to associate with hematopoietic cell-specific Lyn substrate 1, a substrate of Src family tyrosine kinases. It also interacts with the product of the polycystic kidney disease 2 gene, mutations in which are associated with autosomal-dominant polycystic kidney disease, and with the F-actin-binding protein, cortactin. It was earlier thought that this gene product is mainly localized in the mitochondria, however, recent studies indicate it to be localized in the cell body. Mutations in this gene result in autosomal recessive severe congenital neutropenia, also known as Kostmann disease. Two transcript variants encoding different isoforms have been found for this gene. [provided by RefSeq, Jul 2008] (NCBI Entrez Gene Database, 10456)

Link: https://ncbi.nlm.nih.gov/gene/10456
Set type: gene perturbation
Association: gene-gene associations by differential expression of gene A following perturbation of gene B
Measurement: gene expression by L1000 assay

Increased expression (249):
DNAJA3, SIRT3, CA2, ADO, CHAC1, ISG15, GNAS, CD40, EGR2, PLSCR3, ARNT2, G0S2, BST2, HS2ST1, IFI44L, IFI44, MET, KRT17, TACSTD2, SLC75A1, LGALS3BP, RUNX3, MX1, PHLDA1, PSAT1,
AQP3, IL2RB, HBD, CTH, LUM, PGGHG, BMP4, LAMP1, OASL, CTSE, CCR7, MARCKSL1, IFIT1, WASHC4, LYPD1, CCL4, PLAAT3, TPP1, SNAP23, EIF5B, COPS7A, C4BPA, SLC2A1, FKBP4, LSM5,
RHOF, PRKCA, LY6E, NIBAN1, MYBL1, GOLGA8A, OBSL1, RPN2, RTN2, MAGEA3, ASNS, LAMC2, FGFR2, IL7R, CCND2, DDX21, ANXA10, XIC, ANO1, LPIN2, MAT2A, VAMP1, NPY1R, PKD1P1, ALAS2,
TSPAN8, GBP1, ITGA3, IGF2BP3, MSX1, MGRN1, NOP2, ABCC3, NES, SFTPB, SEC14L1, CCNL2, ASAP1, SLC4A1, TMEM158, TIMP1, IRF7, RNF4, IFI27, POLR3E, MT2A, NLRP2, ENO3, TARP, AHSP,
GOLM1, MICAL2, STC2, IL32, IFIT3, USP12P1, MSLN, MDK, CXCR4, ITPR3, FKBP11, PLEKHA5, ZNF281, LMO2, PDE4A, SCUBE2, HLA-C, GCC2, CCL5, CPS1, ITK, SLC35E2B, RBM26, DGKD, NAA60,
WARS1, DVL1, AGRN, ADIPOR2, MT1F, TIGAR, ELF4, SLC25A15, TAX1BP1, SLC7A5, PLXND1, HLA-F, SLC30A1, FOLR1, ID1, HCRT, MYO1C, TAPBP, NELL2, HMGN1, ITPRID2, MAP4K4, DDI2, PTTG1IP, AIM2,
AVPI1, TGFBI, DKK1, LAMB3, WNK1, HSPA4, OAS2, NRBF2, HSPA1A, MMP7, P4HB, NDE1, SKIC2, ORC1, RBM38, E2F3, CBS, SRRM2, STAT1, CEBPB, C5orf15, CTSA, SEZ6L2, PIEZO1, MYBPC1,
NID1, RTN4, SIK1, TNFSF10, MARCHF8, STK17A, PPARG, FAM120A, ACTB, ZFP36L1, C4BPB, TBL1X, NFE2L1, FNBP1, SFTPA2, MAN2A1, NPY, HOMER1, NAGPA, KRT14, IFIT2, NPIPA1, ARHGAP45, ARG2, THAP9-AS1,
BRD4, INHBE, EEF1A2, FABP4, MICB, OAS1, HSPA8, MXI1, TGM2, PDE4B, HLA-B, SLC3A2, BDNF, DUSP7, VEGFA, FRZB, MARF1, SERPINA4, SIGMAR1, ACTA1, GPR171, CDKN1A, LBH, SGSM2, GSPT1,
BFAR, PRDX2, CREBBP, SGK1, CORO2A, ADPGK, SYCP2, LGALS3, RREB1, THOC2, MX2, PTCH1, HSD17B2, FKBP10, HBEGF, OGFOD3, TESK1, RIC8A, PER3, PRSS21, HAL, CYTH1, MT1E, EPB42

Decreased expression (249):
S100A9, S100A8, ALDH1A1, MAP7, SSBP2, AKR1C3, RARRES1, CLU, HMGCS1, MYB, NEBL, WDR7, EMX2, SERPINF1, LCN2, CA12, HSPB1, FAM107A, NRCAM, SLC26A2, MS4A4A, CSTA, MGP, AEBP1, MMP9,
FCGBP, FAR2, RHOB, PDGFRL, MS4A6A, BCL11A, FIS1, GUSBP3, HPGDS, SPARCL1, ANGPT1, FGL2, CST3, BLNK, F2RL1, PLA2G2A, TSPAN4, PEG3, CCL20, AUTS2, RPS4Y1, TIMM22, CD14, HTRA1, ADAMTS1,
DACH1, CYB5A, LXN, CA4, COXFA4L2, CASP2, HEBP2, CTSK, THBS2, RNASE6, CCN5, DCK, VSIG4, AKR1B10, NYNRIN, SCGB2A1, AP5M1, MYO5C, ROBO1, SELENOP, MAB21L1, SPART, AKT3, KCTD12, CKS2,
ADAMDEC1, CELF2, CILP, NUPR1, SCD, ZNF91, CYBB, EAF2, DPYSL2, ST18, ASRGL1, CXCL1, AGR2, MCTP1, ZNF652, PROM1, NID2, VAV3, PI3, CLCA1, CERS6, BEX4, EXPH5, HIVEP2, GCA,
SPRY2, RNF144A, IL18, TPSAB1, HSPA2, GBE1, TFF3, CARMIL1, CD9, INSM1, PMP22, GLUL, ASAP2, GUCY1B1, PRKAR2B, FBN2, BTK, PNMA8A, DEPTOR, CPVL, OSBPL1A, SLC12A2, CD84, ZIC1, AHNAK2,
SOD2, ACKR3, LAIR1, INA, DPYD, COLEC12, RGS5, COX7A1, ALDH3A2, MFAP5, SYNE1, MEIS1, TENM4, RCAN2, KIAA0930, ADAM28, ACYP1, ABLIM1, PTGER4, PELI2, SFRP4, CLCA4, MUC2, FGFBP1, PTPRN2,
MTUS1, DEPP1, OPN3, CPQ, SEL1L3, KHDRBS3, PLCB4, CTSZ, RNASE1, PLPBP, HILPDA, KRT19, LRRC37A3, ADA, DPM3, DNTT, ATP6V1D, TOMM22, S100A14, FPR1, MAP2K6, OLFM4, BAMBI, CEPT1, EHF,
KRT23, ZKSCAN1, GUCY1A1, ITGA4, BSPRY, TLR5, DDR2, QRSL1, MBD2, NQO1, EREG, SNX7, SHTN1, ATP2C2, FCGR2B, BNIP3, SDC2, SIVA1, TUBA1A, F3, GPX2, FLI1, CCNB1, ERAP2, MRPL48,
RAPSN, TOX3, RNF130, BIK, BCL2A1, ADM, ARMCX1, ZNF423, EPHX1, RHCG, RUBCNL, CEL, CD163, RRAGD, LEFTY1, CTNNB1, MBL2, DCN, GINS1, NOX1, ALDH3A1, PRKACB, TUBB3, CP, ACOX2,
CLDN8, PCK1, PPP2R3C, FKBP5, DACT1, CHGB, IRF6, MKKS, NRN1, ENPP2, MEG3, HIP1, PLSCR4, SRC, MCF2L, HDAC9, ATP11B, RAB32, PBK, TXNL1, NDRG1, FCER1A, TBC1D9, CXCL3
